CPC006 A549 24H-BRD-K86574132-48.0
Homo sapiens, Enrichr library LINCS L1000 Chem Pert

Set type: genes differentially expressed after treatment with a drug or compound
Resource: https://clue.io/

Up-regulated or higher (78):
- IGHM (immunoglobulin heavy constant mu)
- APOE (apolipoprotein E)
- CNOT1 (CCR4-NOT transcription complex subunit 1)
- ARMC6 (armadillo repeat containing 6)
- IFNGR1 (interferon gamma receptor 1)
- THAP11 (THAP domain containing 11)
- NPC1 (NPC intracellular cholesterol transporter 1)
- ARHGEF3 (Rho guanine nucleotide exchange factor 3)
- ANP32A (acidic nuclear phosphoprotein 32 family member A)
- RREB1 (ras responsive element binding protein 1)
- ATRAID (all-trans retinoic acid induced differentiation factor)
- PPP1CC (protein phosphatase 1 catalytic subunit gamma)
- TBC1D1 (TBC1 domain family member 1)
- SNCA (synuclein alpha)
- IKBKB (inhibitor of nuclear factor kappa B kinase subunit beta)
- CGGBP1 (CGG triplet repeat binding protein 1)
- CORO1A (coronin 1A)
- ADH5 (alcohol dehydrogenase 5 (class III), chi polypeptide)
- ERAP1 (endoplasmic reticulum aminopeptidase 1)
- COL8A2 (collagen type VIII alpha 2 chain)
- CDH3 (cadherin 3)
- CEP76 (centrosomal protein 76)
- NOSIP (nitric oxide synthase interacting protein)
- SLC5A6 (solute carrier family 5 member 6)
- ASB4 (ankyrin repeat and SOCS box containing 4)
- IL12A (interleukin 12A)
- CPN2 (carboxypeptidase N subunit 2)
- SLC14A2 (solute carrier family 14 member 2)
- ALMS1 (ALMS1 centrosome and basal body associated protein)
- C11ORF48
- NPEPL1 (aminopeptidase like 1)
- ARID5A (AT-rich interaction domain 5A)
- MNAT1 (MNAT1 component of CDK activating kinase)
- CYP51A1 (cytochrome P450 family 51 subfamily A member 1)
- TATDN2 (TatD DNase domain containing 2)
- SH3BP5 (SH3 domain binding protein 5)
- FSD1 (fibronectin type III and SPRY domain containing 1)
- GZMA (granzyme A)
- ADM (adrenomedullin)
- PRKAG2 (protein kinase AMP-activated non-catalytic subunit gamma 2)
- CYP3A43 (cytochrome P450 family 3 subfamily A member 43)
- HDAC6 (histone deacetylase 6)
- AK2 (adenylate kinase 2)
- ACTG1 (actin gamma 1)
- JUN (Jun proto-oncogene, AP-1 transcription factor subunit)
- PRX (periaxin)
- RAE1 (ribonucleic acid export 1)
- NOP14-AS1 (NOP14 antisense RNA 1)
- FOXRED2 (FAD dependent oxidoreductase domain containing 2)
- NOX1 (NADPH oxidase 1)
- RAP1GAP (RAP1 GTPase activating protein)
- DDX31 (DEAD-box helicase 31)
- IL16 (interleukin 16)
- CDC40 (cell division cycle 40)
- DCAF10 (DDB1 and CUL4 associated factor 10)
- SOX11 (SRY-box transcription factor 11)
- RPA1 (replication protein A1)
- DLEC1 (DLEC1 cilia and flagella associated protein)
- SYK (spleen associated tyrosine kinase)
- CDHR1 (cadherin related family member 1)
- CCL25 (C-C motif chemokine ligand 25)
- UBQLN2 (ubiquilin 2)
- CCDC106 (coiled-coil domain containing 106)
- EPOR (erythropoietin receptor)
- ASRGL1 (asparaginase and isoaspartyl peptidase 1)
- FFAR2 (free fatty acid receptor 2)
- ARHGAP28 (Rho GTPase activating protein 28)
- BAHCC1 (BAH domain and coiled-coil containing 1)
- TCERG1 (transcription elongation regulator 1)
- CHRNG (cholinergic receptor nicotinic gamma subunit)
- NUSAP1 (nucleolar and spindle associated protein 1)
- KIF18B (kinesin family member 18B)
- CREB1 (cAMP responsive element binding protein 1)
- CAPZB (capping actin protein of muscle Z-line subunit beta)
- REEP4 (receptor accessory protein 4)
- TRIM13 (tripartite motif containing 13)
- CARMIL1 (capping protein regulator and myosin 1 linker 1)
- ITGA8 (integrin subunit alpha 8)

Down-regulated or lower (80):
- HESX1 (HESX homeobox 1)
- AKR1C1 (aldo-keto reductase family 1 member C1)
- ALDH9A1 (aldehyde dehydrogenase 9 family member A1)
- AMPD2 (adenosine monophosphate deaminase 2)
- ADCY2 (adenylate cyclase 2)
- AHCYL2 (adenosylhomocysteinase like 2)
- FMO2 (flavin containing dimethylaniline monoxygenase 2)
- ERBB2 (erb-b2 receptor tyrosine kinase 2)
- GABRA4 (gamma-aminobutyric acid type A receptor subunit alpha4)
- EFCAB11 (EF-hand calcium binding domain 11)
- CDC16 (cell division cycle 16)
- CES3 (carboxylesterase 3)
- ACTB (actin beta)
- IDH3G (isocitrate dehydrogenase (NAD(+)) 3 non-catalytic subunit gamma)
- CIB2 (calcium and integrin binding family member 2)
- CNOT4 (CCR4-NOT transcription complex subunit 4)
- CALCRL (calcitonin receptor like receptor)
- KRT31 (keratin 31)
- BCAT1 (branched chain amino acid transaminase 1)
- TDRD3 (tudor domain containing 3)
- RSU1 (Ras suppressor protein 1)
- CALU (calumenin)
- COMT (catechol-O-methyltransferase)
- BABAM2 (BRISC and BRCA1 A complex member 2)
- CNTNAP1 (contactin associated protein 1)
- ADAM3A (ADAM metallopeptidase domain 3A (pseudogene))
- ATXN7L1 (ataxin 7 like 1)
- BBIP1 (BBSome interacting protein 1)
- ARL1 (ARF like GTPase 1)
- BLNK (B cell linker)
- ZNF862 (zinc finger protein 862)
- ALDOA (aldolase, fructose-bisphosphate A)
- MBNL1 (muscleblind like splicing regulator 1)
- OXCT1 (3-oxoacid CoA-transferase 1)
- EPAS1 (endothelial PAS domain protein 1)
- NENF (neudesin neurotrophic factor)
- STAT5B (signal transducer and activator of transcription 5B)
- ABCE1 (ATP binding cassette subfamily E member 1)
- ATF4 (activating transcription factor 4)
- AHSA1 (activator of HSP90 ATPase activity 1)
- GGA2 (golgi associated, gamma adaptin ear containing, ARF binding protein 2)
- RASA1 (RAS p21 protein activator 1)
- CD1B (CD1b molecule)
- FLJ11292
- C6orf62 (chromosome 6 open reading frame 62)
- CA12 (carbonic anhydrase 12)
- GRM1 (glutamate metabotropic receptor 1)
- ADD3 (adducin 3)
- CD55 (CD55 molecule (Cromer blood group))
- DNAJC1 (DnaJ heat shock protein family (Hsp40) member C1)
- APPBP2 (amyloid beta precursor protein binding protein 2)
- CASP7 (caspase 7)
- GPRASP3 (G protein-coupled receptor associated sorting protein family member 3)
- ANKRD2 (ankyrin repeat domain 2)
- BAHD1 (bromo adjacent homology domain containing 1)
- GUCY1A2 (guanylate cyclase 1 soluble subunit alpha 2)
- GLRX (glutaredoxin)
- CD68 (CD68 molecule)
- DRD1 (dopamine receptor D1)
- ITGB2 (integrin subunit beta 2)
- ADGRB1 (adhesion G protein-coupled receptor B1)
- PGM1 (phosphoglucomutase 1)
- BLOC1S1 (biogenesis of lysosomal organelles complex 1 subunit 1)
- CHRNB1 (cholinergic receptor nicotinic beta 1 subunit)
- SHC1 (SHC adaptor protein 1)
- CLPP (caseinolytic mitochondrial matrix peptidase proteolytic subunit)
- ATRX (ATRX chromatin remodeler)
- EGFR (epidermal growth factor receptor)
- ADGRE3 (adhesion G protein-coupled receptor E3)
- DEGS1 (delta 4-desaturase, sphingolipid 1)
- AKT1 (AKT serine/threonine kinase 1)
- ATP8B4 (ATPase phospholipid transporting 8B4 (putative))
- ALDH6A1 (aldehyde dehydrogenase 6 family member A1)
- LAMA3 (laminin subunit alpha 3)
- EED (embryonic ectoderm development)
- WASF3 (WASP family member 3)
- TMEM267 (transmembrane protein 267)
- DUSP3 (dual specificity phosphatase 3)
- ADAMTS7 (ADAM metallopeptidase with thrombospondin type 1 motif 7)
- EIF1AX (eukaryotic translation initiation factor 1A X-linked)
